Gene set: Tada3 Conditional KO on inmortalized MEFs mouse GSE37542 sample 3085
Species: Mus musculus
Database: Enrichr library Gene Perturbations from GEO
Study: GSE37542
Set type: genes differentially expressed after knockdown, knockout, mutation or overexpression of the named gene
Resource: http://www.ncbi.nlm.nih.gov/geo/

Up-regulated or higher (416):
Bex1, Gbp10, Serpinb9g, Ccl8, Tcp11l2, Slfn10, Pdlim2, Retreg1, Svep1, Dipk1b, Pmp22, G530011O06Rik, Sox7, Ficd, Ccl2, Aoc3, S100a13, Tppp3, Pla2g7, Nmb, Plcxd1, Gstm2, Cd40, Dcaf12l1, Plaat3,
Prr9, Rgs4, Hsd17b8, Tnfrsf23, Mrgpre, Hpse, Mfsd12, Mmp3, Dtx3l, Ifitm10, Afp, Nkd2, Gxylt2, Pla1a, Myo7a, Angpt4, Spns2, Lce3f, Phlda2, Arg2, S100a1, Oasl2, Abcc3, Smpdl3b, Selp,
St14, Mmp10, Ca9, Oas1a, Casp4, Myot, BC029722, Xaf1, Nherf1, Icam1, Cxcl10, Gm9706, Ifit1, Il6, Ly6f, Rerg, Nudt14, Prrg3, Klc3, Rasgrp3, Ca2, Tmem86a, Pnp2, Pnp, Wfs1,
Tgtp1, Mab21l4, Nfkbie, Ifit1bl1, Igfbp3, B230311B06Rik, LOC100503611, Arhgef3, Nnat, Steap4, Timp3, Nap1l2, Kng1, Ifi203, Liph, Arrb1, Pstpip1, Tmem106a, Fhit, Igfbp4, Abhd3, Rsad2, Mcpt8, Enpep, Golm1,
Ecscr, S100g, Cnksr1, Prr5l, Cdkn1c, Ccpg1, Fcgrt, Klhl29, Nmi, Ifi35, Pygl, Cxcr6, Card10, Tchh, Nap1l3, Ifih1, Il11ra3, Fam117a, Ifit3, Olr1, Tor3a, Rec8, Gch1, Tmem154, Npl,
Gpr155, Igtp, H2-T23, F5, Slpi, 2310030G06Rik, Rom1, Ndrg1, Nudt22, Rigi, H2-Q7, Lynx1, Tm7sf2, Ccl17, 2010204K13Rik, B4galt4, Cxcl2, Cd274, Yipf2, Cdhr1, Gbp7, Krt80, Lamb3, Rhpn2, Olfml3,
Hoxb5os, Optn, Erap1, Ms4a4d, Vamp5, Akr1c18, Cxcl14, AIM1, 2610318N02Rik, Dusp2, Casp12, Prg4, Trim63, Tdrp, 4930486L24Rik, Reck, Ckb, Loxl4, Nts, Spint2, Irf9, Septin4, S100a3, Kifc3, C1qtnf2,
Mest, Akr1c12, Irf7, Eif4e3, Eprn, Lyz1, Elobl, Fam174b, Rbp1, Gjb4, Mthfsl, Ifi205, Gstm6, Krt7, Hacd4, C3, Cyb561, Serpinb7, Ehd4, Mpc1, Mocos, Gzme, Krt20, Tmem51, Afap1l2,
Olfm2, Hp, Radil, Lrmda, Sgcb, Gbp2, Dync1i1, Rdh10, Rab33a, Calml4, Serping1, Cadm1, H2-K1, Nefl, Cda, Akr1c21, Cd38, Plscr2, P2rx5, Ppbp, Hdac5, Efhd1, Sult4a1, Dync2li1, Mmp19,
Sncg, Cadm4, Naprt, Cxcl1, Irf6, Lgals9, Tnip1, Isg15, Slc2a3, Slc67a2, Glt8d2, Gbp3, H2-M3, Plek2, Neurod1, Asic3, Fbxl21, Reep6, Llgl2, Cyp2f2, Itih5, Usp18, Flywch2, Saa3, Tmsb15l,
Frmd4b, Stard8, Tuft1, LOC100040601, Stat2, Cox7a1, Sdsl, Lcp1, Dmxl2, Samd9l, Fxyd6, H2-T11-ps, Aqp5, Pou3f1, Ifi211, Psmb8, Cdc50b, Vnn1, Afap1l1, Isg20, Trim30a, Il11, Adcy9, Tinagl1, Actr3b,
Stard5, Ehhadh, Aqp1, Creg1, AW987390, Krtap1-5, Scube3, Mogat2, AI256396, Trim30d, Bace2, Socs3, Wnt4, Ndrg2, Aldh6a1, C1s1, Gm11772, Ifi27l2b, Stard10, Napepld, Cisd3, Mansc1, Stat1, Lrpap1, Prom1,
Enpp4, Lcn2, Slc39a4, Dock9, Irgm2, Adam8, Maff, Il18, Ppfia3, Crabp2, Parp10, Nudt11, Ly6c1, Clu, Lgals3bp, Aard, Rtp4, Mfrp, Ntf5, Insl6, Nhsl3, Syt13, Mpzl2, Upk1b, Tnfrsf19,
Csf3, Gzmd, Minar2, Hdac11, Ivl, Slc7a7, Pfkfb4, Slco2a1, Lgals3, Urah, Bnc1, Sfrp1, Crispld2, Taf9b, Rgcc, Tmem54, Phf11d, Rab3d, Aldh1a2, Cdh17, Nipal2, Fndc3c1, Aifm2, Ch25h, Isyna1,
Adss1, Bst1, Parp14, Phyh, Flt4, Spink2, Cysltr1, Pgf, Ca3, Hsd3b7, Nppb, Fbxo2, Hck, Dsp, As3mt, Ube2l6, Fstl3, Parp9, BC023969, Apol9b, Stx11, Crym, Tm6sf1, Trim54, Nlrc5,
Gpr50, Fhod3, Susd2, Krt18, Tmem130, C1ra, Galnt12, Cmbl, Ifi44, Morn4, Fgl2, Pdlim4, Apoe, Tnfsf9, Synpo2l, Rassf7, Dgat2, Rtn2, Parp12, Tmem37, Sprr2a1, Trf, Synpr, Mmp13, Lyz2,
Gal3st1, Sord, Xdh, Pnma2, Bst2, Als2cl, Ccl20, Speer3, Sned1, Iigp1, Cmpk2, Bank1, Eif2ak2, AI464196, Helz2, Smarca1

Down-regulated or lower (184):
Nrk, Fam110c, Npm3-ps1, Mgp, Nyap1, Mad2l1, Tmem35a, Areg, Blnk, 3110039M20Rik, Kntc1, Arpc3, Tk1, Malat1, Pip5k1a, Cd80, H2ac19, Sema3a, Lratd2, B130055M24Rik, Foxs1, Klhl30, Melk, Ptk7, Ccdc85a,
Foxg1, Gsta1, Ccna2, Hmgb3, Gm2710, Jun, Cavin2, Pdgfc, Cd34, Calhm2, Macc1, D17H6S56E-5, Cdc42ep3, Nfkbil1, Plk1, Lce1h, Dhrs3, Lmnb1, Brd2, Sprr1a, Swap70, Smc4, Zc3h7b, Hdac9, Prim1,
Wdhd1, A230058F20Rik, H4c1, Ppp1r14c, Khdrbs3, Prl8a9, Ccdc25, Arl2bp, Brinp1, Hmox1, Pcdh18, Ankrd28, AI481207, Gja1, Gm14057, Ncapg, Srsf5, Ska3, Hoxb9, Kif22, Fus, Gins2, Maoa, Megf10, Asb5,
Hmga2-ps1, Stmn2, Prmt1, Itgbl1, Ccne2, Cspg4, Grb14, Cck, Flrt2, D530037H12Rik, Negr1, Dok1, Akr1c19, Cpb1, Cdc6, Loxl3, Dxz4, Ackr3, Agtr2, Zwilch, Myct1, Trmt10a, 2310076G05Rik, Knl1, Usp1,
Gm10482, Tead2, Cep55, Mex3b, Gap43, Clhc1, Tmem121, Ptprz1, Psap, S1pr1, Gjb2, Unc5c, Sgo1, Mfap3l, A4galt, Ogn, Adgra2, Mcm7, Kcnk2, D9Ertd306e, Hcn1, Hspa1b, Septin10, Mir17hg, Col11a1,
Aldh1a7, Mki67, Psma3, Dnajb4, Hsd3b6, Msl1, Tfec, Dnm3os, Nes, AI414330, Zfp146, Lpar4, Klrd1, Inppl1, Gpr149, Max, Fbxo5, Hoxb8, Plau, 2010300F17Rik, Dis3, Shcbp1, Gorab, Ddit4, Pappa,
Nuf2, Nrn1, Chtf18, Sh3kbp1, Alg8, Mmp14, Col10a1, Aldh1a1, Dnajc7, P2ry10b, Adamts6, Hmgb1l, Tnfrsf11b, Kitl, Haus6, Sprr2k, Nrep, Col6a3, Ccdc68, Ptchd1, Rtl3, Rab5c, Cdkn2a, 9130008F23Rik, Lmo4,
Kif4, Serpinb1b, Klf4, Galnt18, BC020402, Rpa1, Vip, Pbk, Uhrf1
